Gene set: Rucaparib (phosphate)_AN3 CA
Species: Homo sapiens
Database: Harmonizome dataset Tahoe Therapeutics Tahoe 100M Perturbation Atlas
Description: Rucaparib (phosphate) perturbation in AN3 CA cell line (Tahoe Therapeutics)
Set type: drug perturbation
Association: gene-drug perturbation associations by differential expression of gene following drug perturbation
Measurement: gene expression by RNA-seq

Increased expression (100):
MEST, GAPDH, PABPC1, EIF4G2, TMSB4X, HSP90B1, PCBP2, EEF2, HNRNPA2B1, EEF1A1, KMT2E, FN1, WAC, TOP2A, ITGAV, QKI, FTH1, YBX1, TOP1, MACF1, NAMPT, EIF4A1, CCNL1, AKAP12, CALR,
HELZ, ZFP36L1, SFPQ, ENO1, NPM1, SMC4, FMNL2, ASPH, EFNA5, DST, ZNF608, VEGFA, UBA6, UBE2D3, RPL36, ERO1A, ZNF292, PRELID2, SAMD4A, ZNF148, AHNAK, HSPA5, SMG1, PAN3, ADAR,
B2M, RPL23, BHLHE40, NDRG1, RAD23B, KMT2C, SCLT1, TPM3, TOP2B, GPHN, ELL2, DDX5, NFYA, CKAP5, UBC, PNISR, H1-0, SETD5, HELLS, EPRS1, RICTOR, ROBO1, EXOC4, SPAG9, SRRM2,
PDGFC, KDM3A, RTN4, PRRC2C, CTNNB1, ZCCHC7, ELOVL5, NBAS, SRP54, BBX, YWHAQ, APP, MKI67, TNKS, PTBP2, RAD21, ITPRID2, RBM39, UBR5, PPP2R2A, ERRFI1, PRKN, BRD4, ARHGAP26, RPL12

Decreased expression (100):
VIM, PEG10, CADM2, SCD, HMGA2, TPK1, PRKG1, IER3, AFF4, TEAD1, VCL, PDK4, TRIO, RPLP1, TET1, ZMIZ1, FNIP1, MGP, HNRNPU, ACTG1, HMGA1, CTBP2, SOX4, RPS24, RPS20,
PCM1, TRPM7, FGFR1, LDHA, RREB1, FOXC1, RAI1, TRIM9, ATXN2, APBB2, MDN1, CLTC, PRLR, CREM, ZFHX3, TPM4, SMARCA4, SUPT3H, GABPB1, TTC28, MSRB3, ZNF160, BCOR, TSHZ2, PHIP,
ZNF638, WSB1, FBXL2, WASHC5, MTUS1, ATP8A1, KAZN, ATF6, ST13, ACSL4, GTF2IRD1, RSU1, SETX, DDX17, KIAA0232, P4HA2, SBNO1, BAZ1A, ACACA, ARHGAP19, GOLGA8A, KIF1A, XPO1, RFX2, CNNM2,
ACTN1, EIF3J, ATP11A, RABEP1, FGFR2, FBXL7, ANKRD12, IGF2R, SYNE2, DIAPH3, NSMCE2, SHOC2, PPME1, PTPRF, CCT8, LTBP3, SIK3, MRTFA, ZNF407, PDE4D, B3GALT1, TAX1BP1, ZNF43, PARD3, ARHGAP5
